Set: CPC002 VCAP 24H-sb 408124-10.0
Species: Homo sapiens
Database: Enrichr library LINCS L1000 Chem Pert
Set type: genes differentially expressed after treatment with a drug or compound
Resource: https://clue.io/

Up-regulated or higher (49):
TRIB3 COPZ1 TBC1D1 ZNF821 WASHC3 GPATCH3 DUSP6 MRM2 MAP2K2 PARM1 TM9SF1 CAD ANKRD2 MT1G STAT5B NBR1 CAPN1 DKFZP434A062 BTF3P11 OR2J3 PRDM5 ZNF83 ANGPT2 DICER1 NRIP3
MEIS3P1 ABCC8 AGO2 FOXC2 NCR3 ZNF329 BICD2 ATP5MJ MTMR7 PPP2R5D ANK1 HNRNPC FAM149B1 LOC145678 COL4A3 ARPP19 BCKDHB OXCT1 ST8SIA2 RPN1 CDK10 TFDP1 PTMA CDC16

Down-regulated or lower (46):
ADGRB3, AFF1, APBA1, APEH, ARIH1, ATG3, ATXN7L1, AZI2, BEX4, BMP10, BNC2, C1orf35, C6orf62, CDK2, CIB2, CLDN15, CMPK1, CPNE3, CPNE6, CRYZ, CTNNA1, CXCR1, CYP51A1, DAP, DMWD,
DNAJC4, DNAJC9, EPOR, FUBP1, GAR1, HNRNPH2, HTR5A, IGFBP1, JPT2, LOX, PLEKHJ1, PLXND1, PROS1, PTGS1, PTPRO, RALGDS, RENBP, RHOA, SLC14A2, SLC25A46, WDR26
